ARRB2
Homo sapiens, Harmonizome dataset CM4AI KOLF21J CRISPRi Gene Perturbation Atlas

arrestin, beta 2. Members of arrestin/beta-arrestin protein family are thought to participate in agonist-mediated desensitization of G-protein-coupled receptors and cause specific dampening of cellular responses to stimuli such as hormones, neurotransmitters, or sensory signals. Arrestin beta 2, like arrestin beta 1, was shown to inhibit beta-adrenergic receptor function in vitro. It is expressed at high levels in the central nervous system and may play a role in the regulation of synaptic receptors. Besides the brain, a cDNA for arrestin beta 2 was isolated from thyroid gland, and thus it may also be involved in hormone-specific desensitization of TSH receptors. Multiple alternatively spliced transcript variants encoding different isoforms have been found for this gene. [provided by RefSeq, Mar 2012] (NCBI Entrez Gene Database, 409)

Set type: gene perturbation
Association: gene-gene perturbation associations by differential expression of gene A following perturbation of gene B
Measurement: gene expression by RNA-seq

Increased expression (226):
PRB4, PCDHB9, BTLA, SLC25A41, PAX3, FAM90A1, PLCH2, COL8A1, ASB12, TNFSF18, CELA3B, C1orf116, TMEM176B, RAB44, HBA2, PIGR, SLC6A18, SCGN, LRRTM2, IL22RA2, CYP2A13, PPBP, GPR26, TRPV5, CYP4F12,
OXT, SP6, AIPL1, MYL7, FAM181B, IL18R1, EMCN, HIGD1C, IRX5, CRYGB, DLL4, SOWAHB, HAS1, C1orf146, LRRC10B, GLRA3, RAB23, RGPD3, CSNK1E, KCNE4, DPPA5, ZC3H11B, MAGEB1, LOC124906892, CATSPERZ,
SPATA46, TMEM271, LOC122539214, GARS1, NIBAN3, IRAG2, SPATS1, UNC93A, H2BW1, DNAAF6, UBE2L5, COXFA4L3, OR1R1, SPMIP9, CIMAP1A, KIF1C-AS1, C1orf232, C20orf204, CALHM4, GLYATL1B, YIPF2, MCHR2, VN1R1, SYT13, LRRC72,
MIA, GZMM, ADGRG1, ZNF575, LRIT3, HOXC4, IL31RA, CLEC6A, FAM228A, LY6H, ADGRG7, CXCL13, BNC1, HEY1, TAF9B, NEURL4, ARMC7, XKR3, TSPAN1, TNFRSF19, ICAM2, VSTM1, KLF2, SCML4, NOX1,
PRTN3, BTNL9, SERPINB11, PSMD8, EBLN1, GP5, IBSP, ERICH3, IL1A, MARK3, IL17REL, PRF1, SLC25A52, IGIP, IL21R, GOLGA6D, SPEF2, ITGA10, ZGLP1, UTS2R, CHST5, LRRC15, ASTL, GTF2A1L, RUSC2,
OCIAD2, TEKT2, NT5DC4, ISL2, KCNN4, TP63, CTSS, RSPH10B, LRRC32, FAIM2, GPR50, PGM5, SUN5, ADGRF5, PCDHAC1, PPP1R3A, CNR2, HHIPL2, RNF224, FOXP3, OR10G4, PRAP1, BIN2, PCDHAC2, HSPB2,
ALOX15B, ACTN4, ERVV-2, TBPL2, KRT17, ERVV-1, OXER1, CACNG3, HLA-DMA, TCN1, DMTN, WNT2, KCNK15, ABLIM1, DRC1, ZMYM3, ARHGEF28, CAVIN1, FHL2, SCIMP, HEPHL1, GNMT, MMP28, MRPS23, C8orf33,
POLR2K, MEIKIN, ATPAF1, PADI2, ZNF816, RPS18, MRPL10, SLBP, WASHC2A, RASL10B, LURAP1, ERLIN2, COX6C, MMP24, SDHC, CTNNA3, TCEAL9, CDC123, WNT4, RFX4, MMGT1, ENY2, PPDPF, NUDT19, ALPK1,
NDUFB1, RPL7A, NOP2, CSRNP3, LRRC4, TMEM37, ART5, THEMIS2, DXO, VAMP5, ACYP1, RPL32, ZNF83, SERHL2, FAM86B1, HSP90AA1, HDAC11, GABRA2, LINC02560, GLRX, STIMATE, METTL24, ROBO3, IPCEF1, MACROH2A1,
NSD1

Decreased expression (108):
- ZHX1 (zinc fingers and homeoboxes 1)
- ZMYND8 (zinc finger MYND-type containing 8)
- ADAR (adenosine deaminase RNA specific)
- SWSAP1 (SWIM-type zinc finger 7 associated protein 1)
- REC114 (REC114 meiotic recombination protein)
- ZSWIM4 (zinc finger SWIM-type containing 4)
- SLC4A10 (solute carrier family 4 member 10)
- ARHGEF15 (Rho guanine nucleotide exchange factor 15)
- SLC26A5 (solute carrier family 26 member 5)
- ISM1 (isthmin 1)
- MYRF (myelin regulatory factor)
- GBF1 (golgi brefeldin A resistant guanine nucleotide exchange factor 1)
- CABLES2 (Cdk5 and Abl enzyme substrate 2)
- DCAF4 (DDB1 and CUL4 associated factor 4)
- ARRB2 (arrestin beta 2)
- SBSPON (somatomedin B and thrombospondin type 1 domain containing)
- LOC124902694 (uncharacterized LOC124902694)
- H2BC8 (H2B clustered histone 8)
- HFE (homeostatic iron regulator)
- PDS5B (PDS5 cohesin associated factor B)
- SCUBE2 (signal peptide, CUB domain and EGF like domain containing 2)
- DUSP2 (dual specificity phosphatase 2)
- KCNT2 (potassium sodium-activated channel subfamily T member 2)
- ANKRD30BL (ankyrin repeat domain 30B like)
- ANKRD13C (ankyrin repeat domain 13C)
- TMEM87A (transmembrane protein 87A)
- YY2 (YY2 transcription factor)
- CYP26A1 (cytochrome P450 family 26 subfamily A member 1)
- ZNF804B (zinc finger protein 804B)
- PROB1 (proline rich basic protein 1)
- IFT70A (intraflagellar transport 70A)
- C11orf86 (chromosome 11 open reading frame 86)
- LHX1 (LIM homeobox 1)
- GUCY2F (guanylate cyclase 2F, retinal)
- RPL3L (ribosomal protein L3 like)
- ALOX15 (arachidonate 15-lipoxygenase)
- WDR64 (WD repeat domain 64)
- ARMC5 (armadillo repeat containing 5)
- ABO (ABO, alpha 1-3-N-acetylgalactosaminyltransferase and alpha 1-3-galactosyltransferase)
- NDP (norrin cystine knot growth factor NDP)
- TMEM236 (transmembrane protein 236)
- FAM43B (family with sequence similarity 43 member B)
- CARMIL3 (capping protein regulator and myosin 1 linker 3)
- MS4A6E (membrane spanning 4-domains A6E)
- SRL (sarcalumenin)
- TTLL13 (tubulin tyrosine ligase like 13)
- PTGER2 (prostaglandin E receptor 2)
- C22orf15 (chromosome 22 open reading frame 15)
- CCDC178 (coiled-coil domain containing 178)
- ZNF671 (zinc finger protein 671)
- GOLGA6A (golgin A6 family member A)
- APOL6 (apolipoprotein L6)
- RTN4RL1 (reticulon 4 receptor like 1)
- TMEM45B (transmembrane protein 45B)
- GPR179 (G protein-coupled receptor 179)
- SLC6A12 (solute carrier family 6 member 12)
- CPSF4L (cleavage and polyadenylation specific factor 4 like)
- LGALS14 (galectin 14)
- IRX3 (iroquois homeobox 3)
- BHMT (betaine--homocysteine S-methyltransferase)
- SLC19A3 (solute carrier family 19 member 3)
- MEX3C (mex-3 RNA binding family member C)
- PTH2R (parathyroid hormone 2 receptor)
- FYTTD1 (forty-two-three domain containing 1)
- ARAP2 (ArfGAP with RhoGAP domain, ankyrin repeat and PH domain 2)
- SYCP3 (synaptonemal complex protein 3)
- F2RL2 (coagulation factor II thrombin receptor like 2)
- MTFR2 (mitochondrial fission regulator 2)
- NR4A2 (nuclear receptor subfamily 4 group A member 2)
- PRKCD (protein kinase C delta)
- STK17B (serine/threonine kinase 17b)
- CREBRF (CREB3 regulatory factor)
- AFP (alpha fetoprotein)
- CA4 (carbonic anhydrase 4)
- TFCP2L1 (transcription factor CP2 like 1)
- RAB10 (RAB10, member RAS oncogene family)
- BAZ2A (bromodomain adjacent to zinc finger domain 2A)
- ZNF462 (zinc finger protein 462)
- PPP1R3B (protein phosphatase 1 regulatory subunit 3B)
- CHIC2 (cysteine rich hydrophobic domain 2)
- P3H1 (prolyl 3-hydroxylase 1)
- TMEM229A (transmembrane protein 229A)
- ABCF3 (ATP binding cassette subfamily F member 3)
- BLOC1S3 (biogenesis of lysosomal organelles complex 1 subunit 3)
- EPB41L1 (erythrocyte membrane protein band 4.1 like 1)
- POLR3F (RNA polymerase III subunit F)
- GOLGA1 (golgin A1)
- ABCA12 (ATP binding cassette subfamily A member 12)
- CATSPER4 (cation channel sperm associated 4)
- RNF44 (ring finger protein 44)
- ACSF2 (acyl-CoA synthetase family member 2)
- PLCB4 (phospholipase C beta 4)
- FXYD2 (FXYD domain containing ion transport regulator 2)
- ABHD5 (abhydrolase domain containing 5, lysophosphatidic acid acyltransferase)
- SSC5D (scavenger receptor cysteine rich family member with 5 domains)
- PSMG1 (proteasome assembly chaperone 1)
- ASIC1 (acid sensing ion channel subunit 1)
- HES4 (hes family bHLH transcription factor 4)
- RABIF (RAB interacting factor)
- KEAP1 (kelch like ECH associated protein 1)
- EEF2K (eukaryotic elongation factor 2 kinase)
- ASMTL (acetylserotonin O-methyltransferase like)
- ENSA (endosulfine alpha)
- SLIT3 (slit guidance ligand 3)
- ICA1L (islet cell autoantigen 1 like)
- SRSF3 (serine and arginine rich splicing factor 3)
- FLVCR2 (FLVCR choline and putative heme transporter 2)
- HLA-A (major histocompatibility complex, class I, A)
